# Phthalylsulfathiazole

Organism: Homo sapiens
Source: Enrichr library LINCS L1000 Chem Pert Consensus Sigs
Set type: genes differentially expressed after treatment with a drug or compound
Resource: https://maayanlab.cloud/sigcom-lincs/#/Download

Up-regulated or higher (248):
FGFR3, CD14, FOLR1, KIAA0930, AKR1C2, GNAI1, GZMB, IFI30, RPN2, VRK1, PDE4A, AFP, SPRR3, BCAM, HPGD, PSCA, PROM1, ALOX5, TBC1D16, PCYOX1L, PLXNB2, CST7, PLAT, FBLN1, FUCA1,
PRSS21, FAM171A1, ANK3, NSG1, SYT11, PPP1R3C, TDO2, DCN, APOC3, IFIT3, GZMH, RELN, KCNJ2, C1RL, BPIFA1, EPB41L2, PROS1, TSPAN4, PANK2, LBP, PCLAF, DSC2, GINS1, DSG2, FGA,
SAP30, KRAS, ASPN, RBM34, HAMP, TRAF5, GALNT14, TP53I3, LCP1, MTRR, FGG, GPNMB, S100A2, CACNA2D2, RHOBTB3, ASS1, SERPINA5, PDZD2, HOXC10, RRBP1, IL1RAP, PPA1, AKR1C3, PNMA8A, HSPA1A,
HSPA2, CENPB, NSL1, BAMBI, RGL1, NOP56, YWHAB, TM4SF1, TRAPPC4, CDH6, TUBB6, ENTPD1, KRT5, TWIST1, XPNPEP1, FKBP1B, AGT, F13A1, AHSG, ZNF337, SERPING1, TMEM176A, CD38, PLK2, C3,
ITIH3, TOMM34, CFH, PRPS2, TFAM, LGALS3, TTR, ATMIN, PDGFRL, CXCL10, SERPINB3, LCN2, VSIG4, CP, ZIC1, REG1A, DEGS1, PHTF2, AUTS2, JCHAIN, TMEM45A, CLDN10, CA12, PRSS23, PKM,
MALT1, ADGRG2, LEF1, LMO2, EFEMP1, GUCY1A1, DDRGK1, GPR161, LDHB, BIK, USP6NL, SELENOP, CHI3L1, TCL1A, IFIT2, PLEKHM1, FABP1, MCM4, SERPINA1, LAMC2, GMPR, SLPI, PLA2G2A, MAGEA3, CRP,
IL7R, TUBB3, ERLIN1, GGH, ST6GAL1, HSP90AA1, MAMLD1, AMBP, TCF4, GATM, GNAS, VDR, GPX2, PTGS2, GUCY1B1, PLBD1, KRT23, TNFSF10, APOB, TYMS, MCM6, SLC39A8, RRM2, DEFB1, ELP1,
ADD3, PDGFRA, TBX2, GMNN, OASL, ACAA2, WT1, GRWD1, G3BP1, CISH, COCH, DROSHA, REG1B, SPOCK2, FKBP11, RARRES2, ALDH1A3, CFI, OGFOD1, RCN2, ECM1, EPHB2, SEMA5A, ZNF91, HEATR1,
FASTKD3, IGSF3, TLR2, S100A8, CLU, PCNA, SKP2, CRTAC1, TRIP13, MXRA7, PFN2, AKR1C1, PRF1, ST6GALNAC2, MAGEA6, OXCT1, ITPA, AHR, SPP1, GCLC, TUBB2B, LGALS4, C4BPA, B4GALT5, PIP5K1B,
TGFBR3, TMEM158, ACSL5, ELF3, ALB, MMP7, ALDH3A2, SAA4, NVL, KDSR, PON2, HP, PPP2R5A, NFKBIB, CDC123, DEFA6, SEMA4C, GZMA, COL9A2, FMO2, P3H4, EPHX1, WFDC2

Down-regulated or lower (242):
ABAT, ABCA12, ABCG1, ABCG2, ACLY, ACO1, ACTC1, ADIPOQ, AFF1, AGR2, AHNAK, ALCAM, ALG13, ANKRD49, ANO1, AOC1, AQP1, ARHGAP12, ARMCX2, ARMCX3, ARMCX6, ASCL1, ATF3, ATG3, ATP6V0D1,
ATXN7L3B, AZGP1, BAD, BAG3, BCAP29, BCAP31, BTG1, CA2, CALML5, CANX, CAPG, CASP10, CAV1, CAV2, CCDC92, CCK, CCNL1, CD1E, CD36, CD83, CDC42, CHGA, CHGB, CITED2, CLC,
CNPY3, CNTNAP2, COL1A1, COL4A2, COL8A1, CORO1C, COX17, COX5B, CPS1, CRIP2, CSTA, CXCL14, CYBA, DDIT3, DDIT4, DEPTOR, DHCR7, DKK1, DLD, DNAJA3, DNAJB9, DNAJC10, DSG1, DSP, DUSP1,
DUSP5, EGR3, EHBP1L1, EIF5A, EMP3, ERP29, ESRP1, FADS3, FERMT2, FHL1, FLNA, FLNB, FOXE1, FUT9, G0S2, GALNT10, GALNT12, GALNT6, GALNT7, GKN1, GNS, GPR37, GRAMD4, GREB1, GREM1,
GRIK2, GULP1, HBB, HBP1, HERPUD1, HLA-DMB, HLA-DQA1, HMG20B, HPCAL1, HSPB8, IER2, IGF2BP3, IGFBP5, IL6ST, INSIG1, INSM1, ISCU, ISL1, JUNB, KDM6B, KIAA0753, KLF10, KLF2, KRT19, KRT7,
LDLR, LGALS2, LGMN, LILRA2, LIMCH1, LMO3, LMO4, LTBP3, LTF, LY6H, MAFB, MAN2A1, MAP4K4, MED13L, MFAP5, MGLL, MORC4, MPPED2, MTCH1, MYBPC1, MYLK, NAV3, NEFH, NFATC3, NKX2-1,
NR1H2, NR3C1, NR4A1, NREP, NRP1, NTRK2, NUP58, OAT, OAZ1, OLFM1, P4HB, PAK1, PAWR, PBXIP1, PCSK2, PEG3, PELI2, PGGHG, PHKA1, PI4KA, PITX2, PLP1, PLP2, PLPP3, PNISR,
PRG2, PSAT1, PSPC1, RALGPS1, RAMP1, RASA4, RCAN1, RGS4, RNASET2, RPS6KA2, RSRP1, S100A6, SC5D, SCAMP1, SCGB2A2, SCN3A, SELL, SERPINB7, SH3TC1, SI, SIDT1, SKAP2, SLC15A2, SLC1A1, SLC2A3,
SLC3A2, SLC46A3, SLC4A4, SMPDL3A, SPARCL1, SPINT2, SPRED2, SRGN, SSX1, STC2, SULF1, SULT1C2, TCF7, TCIM, TESK1, TFAP2C, TFPI, TGFBR2, THBS1, THSD7A, TIMM9, TM4SF20, TM7SF2, TMBIM6, TMEM100,
TMEM135, TNC, TNIP1, TP63, TPBG, TSC2, TSHR, TSPAN13, TSPAN7, UBE2E1, UBQLN2, VPS28, WASHC4, WDR45B, ZBTB18, ZMYM2, ZNF281
